# Epirubicin (hydrochloride)_Panc 03.27

Organism: Homo sapiens
Source: Harmonizome dataset Tahoe Therapeutics Tahoe 100M Perturbation Atlas
Set type: drug perturbation
Association: gene-drug perturbation associations by differential expression of gene following drug perturbation
Measurement: gene expression by RNA-seq

Epirubicin (hydrochloride) perturbation in Panc 03.27 cell line (Tahoe Therapeutics)

Increased expression (100):
RPS6 RPS2 MKI67 EEF1A1 ANLN ABTB2 BHLHE40 TSC22D2 DIAPH3 ERRFI1 LAMB3 CABIN1 TOP2A CENPF RPL21 RACK1 TPI1 GOLGA4 HMGB2 CCNL1 RPL4 PNN TUBA1B H1-4 FTH1
BAZ2A FOSL1 RPS12 WBP11 HIF1A PGAM4 RYK SMC4 EIF4H PRRC2C HSPA8 CKAP5 RPS8 EIF1 RSRC2 SMAD3 MIS18BP1 RPL11 NAV2 TRA2B POLR2A RPS19 RPL27 NOP58 CHD1
DTNA RTN4 RPL17-C18orf32 CCDC14 ZNF292 RPS17 NAP1L1 GOLT1B ANKZF1 PRRC2A PRP4K PNISR TLN1 EGR1 SRRM1 TIAL1 NACA NDUFV2 RPL18A TUBA1C NCAPG2 RNF145 PTPN1 NFE2L1 LENG8
WDR43 FLNA SLC25A5 NPLOC4 TNIP1 BNIP3 RPS7 RPL35 SIAH2 FAR1 USP3 PABPN1 NEDD4L HMGN2 PSME4 PSME2 GTF2B RANBP1 FOXJ3 SLC44A2 AKAP12 EIF2A UBQLN1 TMA7 UPP1

Decreased expression (100):
LMO7, ITGA2, EMP1, LAMA4, F3, AHNAK, TMSB4X, KRT19, LDHA, TPM4, ANXA2, MUC4, ERBIN, UBC, CANX, FN1, CD44, ACTG1, KRT7, ERO1A, ITGB1, IGFBP3, HERC4, SVIL, ZBTB20,
INPP4B, MAML2, MYO1E, TMSB10, TPT1, POTEF, CD2AP, RNF213, UBE2H, PTMA, SERPINB1, PLSCR1, MYOF, GPRC5A, DSG2, HMGA1, B2M, LOC102724023, ACTN4, DLG1, ARHGAP5, YWHAZ, INTS6, EPS8, CASK,
RPL23, P4HA1, ZSWIM6, C3, C6orf132, PICALM, ASPH, APLP2, HLA-B, NPEPPS, OSMR, RPS27A, HLA-E, FUT8, PATJ, ATP1B1, RAB11FIP1, PARP14, PLEKHA5, PHLDB2, EZR, SH3KBP1, N4BP2L2, LPP, ARHGEF28,
MUC16, PDLIM5, AGAP1, TNFSF10, TJP1, CD47, NDRG1, S100A6, GAPDH, P4HB, EIF2AK2, TBL1XR1, ARHGEF3, IGF2BP2, GULP1, SYNGAP1, GOLGB1, PGK1, MAP3K13, TNFRSF21, SMURF2, ZFAND3, ETV6, BPTF, CTNNA1
